Organism: Homo sapiens
Source: PTMsigDB
Category: sites that change under a drug in P100 assays

Proteins with sites that go up (44):
- GLI2 (GLI family zinc finger 2): S970 up
- CWC22 (CWC22 spliceosome associated protein): S829 up
- BAG3 (BAG cochaperone 3): S173 up; T406 up
- TJAP1 (tight junction associated protein 1): S531 up
- PCYT1A (phosphate cytidylyltransferase 1A, choline): S329 up
- PRKD2 (protein kinase D2): S197 up
- ADD1 (adducin 1): S12 up
- BCAS3 (BCAS3 microtubule associated cell migration factor): S480 up
- CLASRP (CLK4 associating serine/arginine rich protein): S294 up
- GAPVD1 (GTPase activating protein and VPS9 domains 1): S466 up
- BCLAF1 (BCL2 associated transcription factor 1): S268 up
- RBM33 (RNA binding motif protein 33): S41 up
- PGM2 (phosphoglucomutase 2): S165 up
- NOLC1 (nucleolar and coiled-body phosphoprotein 1): S538 up
- C8orf33 (chromosome 8 open reading frame 33): T19 up
- MATR3 (matrin 3): S188 up
- ELF4 (E74 like ETS transcription factor 4): S188 up
- ALS2 (alsin Rho guanine nucleotide exchange factor ALS2): S1335 up
- KIF1A (kinesin family member 1A): S1370 up
- HSF1 (heat shock transcription factor 1): S303 up
- SCRIB (scribble planar cell polarity protein): S1486 up
- TP53BP1 (tumor protein p53 binding protein 1): S1678 up
- SCAF1 (SR-related CTD associated factor 1): S929 up
- RRP15 (ribosomal RNA processing 15 homolog): T19 up
- CARHSP1 (calcium regulated heat stable protein 1): S30 up
- NCOA3 (nuclear receptor coactivator 3): S857 up
- SCAF11 (SR-related CTD associated factor 11): S796 up
- RPLP1 (ribosomal protein lateral stalk subunit P1): S104 up
- NPM1 (nucleophosmin 1): T199 up
- ATRX (ATRX chromatin remodeler): S731 up
- RBM10 (RNA binding motif protein 10): S89 up
- LMNB1 (lamin B1): S23 up; S393 up
- HNRNPAB (heterogeneous nuclear ribonucleoprotein A/B): S255 up
- NOP56 (NOP56 ribonucleoprotein): S520 up
- WASL (WASP like actin nucleation promoting factor): S430 up
- CNOT12 (CCR4-NOT transcription complex subunit 12): S672 up
- ARHGEF17 (Rho guanine nucleotide exchange factor 17): S546 up
- ZBTB7A (zinc finger and BTB domain containing 7A): S337 up
- SRRM1 (serine and arginine repetitive matrix 1): S874 up
- TOP2B (DNA topoisomerase II beta): S1581 up
- PLEC (plectin): S4386 up; S21 up
- LARP1 (La ribonucleoprotein 1, translational regulator): S548 up
- RPS6 (ribosomal protein S6): S236 up
- PHF3 (PHD finger protein 3): S1925 up

Proteins with sites that go down (45):
- ANKHD1 (ankyrin repeat and KH domain containing 1): S1679 down
- ARHGAP35 (Rho GTPase activating protein 35): S1179 down
- BRIP1 (BRCA1 interacting DNA helicase 1): S1237 down
- BRWD1 (bromodomain and WD repeat domain containing 1): S1475 down
- C11orf58 (chromosome 11 open reading frame 58): S17 down
- CDK16 (cyclin dependent kinase 16): S153 down
- CSPP1 (centrosome and spindle pole associated protein 1): S459 down
- CTPS1 (CTP synthase 1): S562 down
- DBNL (drebrin like): S269 down
- DOCK7 (dedicator of cytokinesis 7): S929 down
- EDC3 (enhancer of mRNA decapping 3): S161 down
- EIF3A (eukaryotic translation initiation factor 3 subunit A): S584 down
- FLNA (filamin A): S1533 down
- FOSL2 (FOS like 2, AP-1 transcription factor subunit): S200 down
- GREB1 (growth regulating estrogen receptor binding 1): S1193 down
- HNRNPA3 (heterogeneous nuclear ribonucleoprotein A3): S14 down
- HNRNPU (heterogeneous nuclear ribonucleoprotein U): S26 down
- JPT2 (Jupiter microtubule associated homolog 2): S173 down
- LEO1 (LEO1 component of Paf1/RNA polymerase II complex): S630 down
- LMNA (lamin A/C): S22 down; S282 down
- MARCKS (myristoylated alanine rich protein kinase C substrate): S170 down
- MED19 (mediator complex subunit 19): S226 down
- MIS18BP1 (MIS18 binding protein 1): S690 down
- MISP3 (MISP family member 3): S26 down
- MLF2 (myeloid leukemia factor 2): S238 down
- NONO (non-POU domain containing octamer binding): T15 down
- PAICS (phosphoribosylaminoimidazole carboxylase and phosphoribosylaminoimidazolesuccinocarboxamide synthase): S27 down
- PDHA1 (pyruvate dehydrogenase E1 subunit alpha 1): S232 down
- PRPSAP1 (phosphoribosyl pyrophosphate synthetase associated protein 1): S177 down
- PXN (paxillin): S303 down
- RBM26 (RNA binding motif protein 26): S127 down
- RBM27 (RNA binding motif protein 27): S120 down
- RFC1 (replication factor C subunit 1): T506 down
- RPLP0 (ribosomal protein lateral stalk subunit P0): S304 down
- SETD2 (SET domain containing 2, histone lysine methyltransferase): T2056 down
- SHROOM2 (shroom family member 2): S974 down
- SLTM (SAFB like transcription modulator): S553 down
- SMARCA5 (SNF2 related chromatin remodeling ATPase 5): S116 down
- SPTBN1 (spectrin beta, non-erythrocytic 1): S2102 down
- SREK1 (splicing regulatory glutamic acid and lysine rich protein 1): T363 down
- SRGAP3 (SLIT-ROBO Rho GTPase activating protein 3): S874 down
- TCOF1 (treacle ribosome biogenesis factor 1): S1378 down
- U2SURP (U2 snRNP associated SURP domain containing): S67 down
- WDR43 (WD repeat domain 43): S77 down
- ZC3H18 (zinc finger CCCH-type containing 18): S487 down

Proteins with sites that go both ways (4):
- AHNAK (AHNAK nucleoprotein): S177 down; S210 up
- PAK4 (p21 (RAC1) activated kinase 4): S104 up; S181 down
- PPIG (peptidylprolyl isomerase G): S687 down; S397 up
- SRRM2 (serine/arginine repetitive matrix 2): S1694 up; T983 down

Signature: 1271738-62-5
